# BRD-K86537726

Organism: Homo sapiens
Source: Harmonizome dataset LINCS L1000 CMAP Chemical Perturbation Consensus Signatures
Set type: small molecule perturbation
Association: gene-small molecule associations by differential expression of gene following small molecule perturbation
Measurement: gene expression by L1000 assay

Increased expression (48):
SSX7 TFDP3 P2RY1 LGALS8 MRPS16 SLC1A3 CD40 SLC17A4 STX17 NEURL1 CNTNAP1 SYNGR3 DNA2 VIPR1 TNK1 CDKN2A RAMP3 SLC5A7 BTBD3 CPB1 BCL9 PFDN2 CHTOP ANKRD40 EFNA1
NR5A2 MYO7A CPAP CLASP2 ANXA13 ANOS1 PYY GABRB2 CHEK1 SPOUT1 INCENP CNGA1 ZBTB39 PRUNE1 GTPBP3 THG1L LSM4 DUSP12 DDX6 ATP2B2 CTDSP2 DNM3 LEF1

Decreased expression (50):
- SMAD3 (SMAD family member 3)
- COG7 (component of oligomeric golgi complex 7)
- KIT (KIT proto-oncogene, receptor tyrosine kinase)
- ZDHHC6 (zDHHC palmitoyltransferase 6)
- TTC9 (tetratricopeptide repeat domain 9)
- PTGER2 (prostaglandin E receptor 2)
- DUSP3 (dual specificity phosphatase 3)
- TNFSF15 (TNF superfamily member 15)
- ST8SIA1 (ST8 alpha-N-acetyl-neuraminide alpha-2,8-sialyltransferase 1)
- STON1 (stonin 1)
- DPEP1 (dipeptidase 1)
- AFP (alpha fetoprotein)
- CCDC181 (coiled-coil domain containing 181)
- USP53 (ubiquitin specific peptidase 53)
- LYL1 (LYL1 basic helix-loop-helix family member)
- MAB21L4 (mab-21 like 4)
- TRIOBP (TRIO and F-actin binding protein)
- SF3B5 (splicing factor 3b subunit 5)
- ZNF623 (zinc finger protein 623)
- RNF167 (ring finger protein 167)
- KCNH6 (potassium voltage-gated channel subfamily H member 6)
- GATC (glutamyl-tRNA amidotransferase subunit C)
- HTRA1 (HtrA serine peptidase 1)
- NFKB2 (nuclear factor kappa B subunit 2)
- MBTD1 (mbt domain containing 1)
- ZNF91 (zinc finger protein 91)
- PRPF40A (pre-mRNA processing factor 40A)
- CRNN (cornulin)
- ACAT2 (acetyl-CoA acetyltransferase 2)
- TMT1A (thiol methyltransferase 1A)
- PABPC3 (poly(A) binding protein cytoplasmic 3)
- LMO2 (LIM domain only 2)
- OGN (osteoglycin)
- SOBP (sine oculis binding protein homolog)
- PTTG1IP (PTTG1 interacting protein)
- ZNF250 (zinc finger protein 250)
- ZNF385D (zinc finger protein 385D)
- YPEL1 (yippee like 1)
- PHF20 (PHD finger protein 20)
- C8orf44 (chromosome 8 putative open reading frame 44)
- HNRNPA3 (heterogeneous nuclear ribonucleoprotein A3)
- SPINT1 (serine peptidase inhibitor, Kunitz type 1)
- PITPNB (phosphatidylinositol transfer protein beta)
- PGAM1 (phosphoglycerate mutase 1)
- ARHGAP6 (Rho GTPase activating protein 6)
- ALB (albumin)
- CLN8 (CLN8 transmembrane ER and ERGIC protein)
- UBFD1 (ubiquitin family domain containing 1)
- CAMK1D (calcium/calmodulin dependent protein kinase ID)
- PGAP1 (post-GPI attachment to proteins inositol deacylase 1)
